Organism: Homo sapiens
Source: Enrichr library Drug Perturbations from GEO
Set type: genes differentially expressed after treatment with a drug or compound
Resource: http://www.ncbi.nlm.nih.gov/geo/

Up-regulated or higher (311):
PARK7, CSNK2B, CNOT7, GCLC, AKR1B10, NDUFS6, MEA1, HSP90AA1, TUBB4B, RPS13, CISD1, SHC1, EMC7, ADAM9, GNB2, PCBP1, SERBP1, YARS1, EIF3B, RPL8, EIF4H, NDUFA1, S100A11, LDHA, DSTN,
HSPA1A, HSP90AB1, COX5A, HLA-J, SET, ACADVL, AHCY, PPP1R14B, ODC1, AP2M1, TDP2, SEPHS2, BSG, CA2, DKK1, MRPL33, CNBP, CYCS, IMPA2, SERPINH1, GPX2, HDAC1, MTCH1, ID3, PRKAR1A,
AHSA1, SERPINB5, NDUFA3, TALDO1, SLC6A8, S100A10, SLC1A5, SF3B5, IFITM3, RPS23, RPL35, PTGES3, HMOX1, CERS2, GABARAP, PPIF, RIT1, KRT6C, OS9, RAB5B, CCT8, DDIT4, LOC100129361, NUCLEOLIN, IER2,
SERPINF1, H1-10, CDKN1A, UGDH, RRAGA, RLIM, SPINT1, UBE2Q1, SLC3A2, NFE2L1, CCT2, EIF3D, SNRPG, DDR1, RPL34, FUCA1, PSMB2, MRPL3, CYP1B1, SERPINB1, PTPRO, PTBP1, CKMT1A, PGD, PGAM1,
PRMT1, LRP10, PDCD10, SOD1, FNTA, CYC1, ALDOA, RPL5, KRT5, TRIM16, PIR, TRIM28, CBR1, NDRG1, EIF3L, YWHAE, ALDH1A3, TUBA4A, VDAC2, RAB5IF, ARL6IP1, SLC7A11, H2AZ1, RTN4, GNG12,
KLK11, POLR2L, RPS9, PEA15, GSTP1, ATP5F1E, VPS37B, TXN, SFPQ, PSMD8, NDFIP1, CNIH1, ATP5PB, NAA50, STRAP, EIF5, SSBP1, ZSCAN31, PLP2, RPL6, UBE2E3, CCT6A, RPL27, CMTM6, RPL36A,
IRAK1, TAF10, ANXA8, KLK10, NBL1, EIF4G2, KCMF1, PRDX1, PFN1, ATP6V0B, CST3, PPDPF, STATH, CD74, PPP1CA, RAN, TARS1, AKR1C2, UGT1A10, ADRM1, CALM1, ID1, SFN, NME1-NME2, RPS15,
LY6E, YWHAQ, KEAP1, ATP6AP1, TUBA1C, RPL26, AKR1C3, TPD52L2, KRT18, HSPA6, TPI1, DNAJA1, TVP23B, RAB31, OCA2, TKT, SH3BGRL3, RPL36, FTL, HSPA1B, SCGB1A1, C1QBP, HMGA1, UBE2E1, SPRR1A,
UCHL3, CD81, CCT5, PSMB5, NDUFB11, NDUFA13, PSMD14, IARS1, CAPZA1, IGFBP6, RPL19, CLSTN1, RAB6C, SLC7A5, GCLM, TAF7, UQCRB, RARS1, UGT1A4, CCNI, GANAB, HSD17B2, GHITM, YBX1, WASF2,
ELOB, LSR, GDF15, RPLP0P6, IARS2, RPL22, RPS8, HSPH1, RPS14P3, RACK1, SPCS1, ARF1, MGAT4B, PABPC3, CA12, GPI, UBA1, MYL12B, ZNF706, CFL1, KRT6A, GLRX, SQSTM1, CAP1, KRT14,
AQP5, PEBP1, TXNRD1, CLTA, HSPA8, ERH, YPEL5, FAU, COX6A1, ATP5F1B, SECTM1, LAMC2, MIF, RPS26, PKM, CYP1A1, NQO1, SLIRP, P4HB, S100A14, SNRPF, ATP5PF, SNRPB2, TUBA1B, ARF3,
SPRR1B, ALDH3A1, DYNLL1, EPHX1, KRT13, HSPD1, RPS4Y1, HDGF, HNRNPAB, UBE2M, TSPYL1, MT1H, FGFBP1, APOL1, PFKP, HDAC2, TUBB3, MLF2, ATP6V1F, PTS, SDC1, EIF4A3, LGALS7B, SH3GLB1, RPLP2,
LRRC59, G6PD, UFC1, CTSD, ID2, IGFBP2, SERPINB4, EIF6, KRT17, HINT1, SERPINB13

Down-regulated or lower (289):
CLTC, AP3S1, PTGS2, S100A6, RAI14, NDUFB4, SNX7, IFIT2, RPLP0, LPAR6, OASL, RPS6, PSCA, AGR2, EEF1A1P9, TAX1BP3, RPS7, CAV1, CXCL10, TPT1, PPIB, DEFB4A, ANXA5, NPTN, UBD,
EPS8, FNDC3B, RPL39, MT1X, MAGED1, GPD1L, LIPA, TNFRSF21, RPS2, RARRES1, NUPR1, SGK1, RPL27A, NFKBIA, EEF1A1, LY6D, RSAD2, CXCL1, B2M, UQCR10, ATP1B3, PLK2, KRT15, CXCL3, FAT1,
PLPP1, SLPI, SPCS2P4, PLSCR1, PACSIN2, CCL20, MAPK6, RPS20, TNS3, IFI44, ANXA1, EFNA1, CLEC2B, NFE2L2, TPM1, CSTF3, PSMA6, JAK1, PODXL, RPS4X, GNG10, TMEM59, CKS2, LITAF, CHMP2A,
SELENBP1, RPSA, CSTB, CP, PABPC1, SP3, NPM1, BCL6, ROBO1, HSPA5, ICAM1, BIRC3, NDUFB5, RAB11FIP1, SERPINB7, ABCD3, ANXA2P2, TNFAIP3, SLC6A14, PRSS23, TXNIP, EIF4A2, MT1E, LIMA1, BPIFA1,
RND3, HERPUD1, CNDP2, HIF1A, IGFBP3, DDX5, PDGFC, RPL21, EGFL6, GPR87, RPS16, CEACAM6, CPD, LGALS3, ASS1, PALLD, IFIT1, HCAR3, RAP1A, ZNHIT6, IFIT3, ATP5F1A, ANXA3, TRIM22, GPRC5A,
ACKR3, RPL23A, FNBP1L, PTMA, MMP7, TSPAN6, CORO1C, ALCAM, TNFAIP2, IFITM1, RPL7A, NXN, TACSTD2, CD24, TMEM45A, GLUL, MMP10, SEM1, CXCL6, CSTA, DEK, KRT19, HMGN2, NDUFB1, TSPAN1,
FN1, CYP2B6, TMEM123, S100A9, TMED9, TM4SF1, CXADR, BIRC2, GSN, RCAN1, S100P, CCN2, PTHLH, ENC1, CTSC, FAM3C, PTPRZ1, MMP13, SERPINB3, CXCL8, PTPRK, CCN1, PIK3IP1, RPL30, PIGR,
RPL24, LBH, PTTG1IP, MT1HL1, PROM1, TGFBI, CALM2, RPL15, CDH1, DPYD, SRP9, EEF1G, RPL41, RPS19, TRIM8, ARL6IP5, SCPEP1, SERPINE2, CNN3, LOC100505584, OSBPL9, XBP1, HMGB1, CYB5A, RPL37,
ARPC5, LMBRD1, CYP4B1, CXCL5, COX7C, SAT1, MYL6, ACTG1, NT5C2, LAPTM4A, TMED10, CYBA, RPS15A, PTMAP5, TSC22D1, SOD2, IER3, GAPDH, TNFAIP8, APP, TUBA1A, RIGI, VIM, ISG15, CD63,
ADRB2, CEBPB, RPS24, GNG5, SEC11A, H2BC12, FAM13A, RPL13AP6, EFEMP1, STOM, RBBP8, HILPDA, HSPB1, ITM2B, TNFSF10, HMGN3, WASHC3, ADM, TOB1, LIMS1, BTG1, S100A2, RPL29, DDX60, GJA1,
RAC1, CD9, SARAF, RPL7, SERPINA3, PDLIM1, HNRNPA3, NCOA4, BBOX1, UBA52, NCK1, RFTN1, EEF2, UBC, CXCL2, GPX1, RPL11, RPL37A, COMMD8, CAB39, CYFIP1, RPS17, PLAU, BPGM, ITGAV,
MORF4L1, TSPAN3, RPL12, PDZK1IP1, SELENOP, PLS3, ALDH1A1, EHF, DYNC1I2, RPS3A, COX7A2, PDCD4, SLC11A2, EPAS1

Set: HYPOCHLOROUS ACID 24341 human GSE11630 sample 3202
Study: GSE11630
